Organism: Homo sapiens
Source: Enrichr library LINCS L1000 Chem Pert
Set type: genes differentially expressed after treatment with a drug or compound
Resource: https://clue.io/

Up-regulated or higher (249):
NPC1 CHRNA9 CCDC144A ALDH7A1 EPN2 CAD ZNF813 ENTPD1 BMP7 FGFR2 ANG EDEM3 SH3BP5 GDI2 HSD17B11 FOXRED2 JPT2 HLF CGGBP1 ADH1B GRSF1 DNMT3L CDKN3 CDHR1 AIRIM
ACTN2 CCDC106 CTRB2 ARMC6 GTSE1 HSPG2 INPP5D ATP2C1 HDAC1 CRELD1 HBB COQ8B ACP1 PWP1 DSG1 EPOR CBLL1 ASRGL1 VWA7 AGO2 C11ORF48 DSE KIF15 CLDND1 FBP2
CCND2 MAIP1 EP300 PKLR FBXL12 CDH3 ALOX15 FMO3 CLEC10A BICD2 ACOX1 POLE2 FAM20B FOXF1 TPM1 C5 CZIB ATP1A1 GRTP1 HECW1 CA14 PTK2B ACLY ERLIN1 TNFRSF11B
ASB6 DYRK2 ATP11B RPA2 AKR1C2 H4C1 SPACA9 EGF HIC2 CLN8 ARID1A APOOL FAM149B1 MPIG6B CHIT1 ANKRD17 ERMP1 ATP6AP2 ATG10 CACNA1D ALDOB AP2B1 AKR1B1 ETHE1 FSCN1
CCL25 ADCYAP1 LAP3 DPM2 GABRB3 EI24 MPC2 ADH5 CNPY2 ZNF814 CDK13 UNC93B1 SIRT3 KIF5C BAP1 OR2B2 ANP32A TMEM50A TATDN2 REX1BD PRKAG2 ERAP1 FRS3 JUN IRS4
HOMER2 DDX31 CCNI APOE CHD1L STAC MARS1 HEMK1 EIF1AX HLA-C NOP14-AS1 ARHGAP28 ARIH1 DENND2D PKP3 ACP2 PPARG TKFC ACAN GTPBP8 FAM174C CPED1 FOXE1 PLCE1 INVS
DLEC1 CDK19 ZNF816 CDH15 CACNG4 HEXB CNTN1 CENPI EMC7 STIMATE CDKL1 SMC1A TFDP2 DCAF10 CCR9 CORIN FAM3A NEUROG3 PHKB ACTG1 ANKRD12 CELSR3 DDX18 CAV2 GCAT
CAP1 LINC03124 CHEK1 CD58 CNOT1 COCH UBE2C ANXA2P1 CD81 COLGALT2 GFI1 FCAR CEBPD CTBP1 EOLA1 ARHGEF3 CFAP68 PROS1 GUCY1B1 DHPS ADCY2 CNPPD1 RNF34 ETV5 RAD50
HCRTR2 HEBP1 TAF1A CCNG2 CLDN7 DNASE1L2 CFH ESR1 SLC27A3 POLD4 GYG1 ANXA2P2 PAX4 SSBP2 PLS1 ACAP1 CPA2 ALDH1L1 PNP GALNT3 GPRASP1 CPD ATXN2L C2CD5 ZC3H7B
YJU2 EHD1 MVB12B GPR22 PMM2 EZH1 AKIRIN2-AS1 ABI2 LOXL1 CRAT GCFC2 AKR1A1 FOXJ2 TMEM39B SDHAF3 DNAJB1 DYNLT1 HNF4G CD99 FAM53C FLT1 AVIL ERBB4 CEP76

Down-regulated or lower (279):
ABHD2, ACTB, ACTR3, ACTR5, ADAM12, ADAM5, ADAMTS2, ADAMTS7, ADAR, ADCY1, ADGRA2, ADGRE3, ADK, ADRB2, AGER, AGGF1, AHCYL2, AJAP1, ALAD, ALX3, AMD1, AMH, ANKHD1, ANKLE2, ANKRD12,
ANKRD2, ANKRD27, ANXA3, APAF1, APOA1, APOBEC3C, APPBP2, ARAP3, ARHGAP26, ARHGDIB, ARHGEF10, ARL1, ARL6IP4, ARMC8, ARSB, ASB1, ASB8, ASGR1, ASNS, ASTN1, ATP2B4, ATP5MJ, ATP5PB, ATP6V1D, ATP8B4,
ATRN, BBS7, BCAR3, BCKDHB, BCL6, BTN3A1, C14orf93, C2CD2, C7, CACNA1G, CACNA1I, CACNG1, CACNG2, CALM3, CALU, CAP2, CAPN3, CAPNS1, CAPRIN1, CARS2, CASK, CASP7, CCL18, CCL22, CCL8,
CCNC, CCNK, CD164, CD47, CD86, CDC14A, CDC16, CDC25A, CDC42EP3, CDH18, CDH2, CDHR5, CDK16, CDKL5, CENPA, CENPQ, CES3, CETP, CHD9, CHML, CHRNA4, CHST3, CIAPIN1, CLDN11, CLEC5A,
CLTC, CNOT4, CNPY2, CNTLN, COA1, COL1A1, COL4A6, COL5A1, COPS8, COX11, COX5B, COX6A1, CPLANE1, CPOX, CR2, CRB1, CRISP3, CRK, CRKL, CRYAB, CRYBB1, CTRL, CTTN, CYP1A1, CYP2A7,
CYP2C9, CYP2D6, DAXX, DBN1, DCAKD, DEGS1, DLX4, DMD, DNAAF1, DOCK9, DOT1L, DPYS, DUSP3, EED, EFHC1, EGFR, EIF4EBP1, EIF4G1, ELAVL4, ELMO1, ELOVL5, ENOPH1, EPHA4, EVX1, FAM131A,
FBXW4P1, FCAR, FERMT2, FGF18, FGFR3, FLJ11292, FMO5, FOLH1, FRAT1, FRAT2, FUBP1, FUT2, FXYD3, FXYD7, GABPB1, GABRA5, GABRG2, GALNT10, GAS7, GFI1B, GK, GML, GMNN, GNAS, GNB3,
GNPAT, GORASP2, GPATCH3, GPLD1, GPM6A, GPRASP3, GPX7, GRK3, GTF2A1, GUCA2B, GUCY1A2, GUF1, GULP1, H2AC16, H2AC4, H2AC6, H2AC8, H2AZ2, H2BC5, HAMP, HFE, HGC6.3, HPCA, HROB, IDS,
IFRD2, IKBKB, IKBKE, IL1R1, IMPG1, IQGAP1, ITCH, ITGB5, JMJD6, KIF14, KIF5B, KIFBP, KIR2DS5, KYAT3, LAGE3, LBR, LHCGR, LINC01565, LRRC41, LSR, MACF1, MTCL1, MYDGF, MYL9, MYO1F,
NENF, NR1H2, NR4A3, NRAS, NRP1, NRSN2, NRTN, NUP133, OPLAH, OXCT1, PAFAH1B3, PAH, PCM1, PDLIM2, PIK3R4, PLCB3, PMS2P5, POLG2, PRUNE1, PSMD10, PSME2, PTK2, PTPRC, RAB27A, RAB31,
RPL39L, RPN1, SACK1E, SATB1, SLC2A9, STAT5B, STX4, SUGCT, TACC2, TDRD3, TEAD3, TFDP1, TGFBR2, TGM1, TGM2, TIMM17B, TOR1A, TRAM2, TRAPPC13, TSLIG2, URI1, WASF3, WSB1, YRDC, ZC2HC1C,
ZKSCAN4, ZNF862, ZSCAN18, ZSCAN2

Gene list: CPC006 HT29 24H-ro 28-1675 ?-160.0
